Gene list: EHF
Species: Homo sapiens
Database: Harmonizome dataset LINCS L1000 CMAP CRISPR Knockout Consensus Signatures
Description: ets homologous factor. This gene encodes a protein that belongs to an ETS transcription factor subfamily characterized by epithelial-specific expression (ESEs). The encoded protein acts as a transcriptional repressor and may be involved in epithelial differentiation and carcinogenesis. Three transcript variants encoding different isoforms have been found for this gene. [provided by RefSeq, Jun 2011] (NCBI Entrez Gene Database, 26298)
Link: https://ncbi.nlm.nih.gov/gene/26298
Set type: gene perturbation
Association: gene-gene associations by differential expression of gene A following perturbation of gene B
Measurement: gene expression by L1000 assay

Increased expression (250):
PRKAR2B, JCHAIN, FASN, SCGB2A2, SCGB1D2, CD40, TNNT1, MMD, DEPP1, TSPAN12, PBX3, TIMP3, BTF3P11, CA2, COQ8A, TIMM22, ISYNA1, RPS4Y1, MBOAT7, DNM1L, HOOK2, PPP1R1A, ZSCAN18, UGT2B17, DLK1,
H1-2, GAS6, UBE2E3, SST, ADD3, TMEM164, HACD3, PRDX2, POLR2D, TMT1A, SERPINE2, TFPI2, EXT1, FST, LDOC1, FLOT1, PPL, TSPAN7, UGT2B15, RAD21, SLC39A6, NRGN, VCAM1, CCDC92, DUT,
ZNF91, RPS5, PTGS2, TCAF1, GBE1, SDC2, EPHB6, WASL, HEBP2, ADIPOQ, TCF4, GUCY1B1, TCTA, SLC38A2, CXCL9, SGCB, PGAM1, IKZF1, KLHDC3, ANKRD10, FKBP11, DMD, NID2, GSTM3, ARL6IP1,
KRT14, SSBP2, YWHAE, HSD17B2, ZMIZ1, BCAT2, P4HTM, NPY1R, GPX1, DAPK1, TLK2, MAGED1, HILPDA, ADIPOR2, ORC1, MYB, DSP, CANT1, PCK1, TK1, BEX1, FOXG1, UCHL1, TECR, PLCB3,
PLIN1, TENM3, MRPL12, CTNNAL1, GPR88, CYB5A, FAM3C, GLA, CITED1, PEG10, AKR7A2, TTR, SUMO3, DNAJA3, MZB1, CENPT, CTH, LCP1, PDE10A, RAD51AP1, CPE, DSE, GLO1, ENO2, PLAT,
ANO3, UBA2, PITX3, CHAC1, ZNF274, NAMPT, EFNB3, WTAP, NDUFC1, NDUFB6, DDX11, ARL6IP5, CREB1, ADH1B, TMSB15A, PKM, ARPC1A, TNFRSF17, APOB, ATP11B, NISCH, STC2, NDRG2, DCT, NDUFB7,
FAAP100, ARL4C, KCNN2, AMBP, GNB2, LIMD2, NETO2, FOXM1, ERBB4, AKR1C1, CCNA2, CD9, ADAMTS1, FAM110B, ENTPD6, GRK2, ABCC4, SLC39A14, ANGPTL2, SIKE1, RAB11A, TPM4, EMP1, SPC25, EHMT2,
KRT19, COMP, DUOX2, ARPP19, DTYMK, NUSAP1, CNOT3, ARNT2, HMG20B, CCL8, CADM1, CIDEC, NDUFA3, SCP2, TMEM259, TM7SF2, SEPHS1, ELN, LIPE, SLCO4A1, L1TD1, ASS1, SLC2A3, CIDEA, SHB,
AADAC, GNB1, GPX4, BTBD2, ARHGDIA, VDAC3, AKR1B1, RASGRP1, GDF3, TTYH1, MCTP1, MEN1, CHMP6, CIAPIN1, TIMM44, APOA2, PXDN, CENPM, CCND2, CLEC3B, MUC2, PON1, ID1, CYREN, LGR5,
WDR91, FUT1, EIF4A3, CAB39, SYNE3, COL1A2, EFNB2, PFKL, GPX3, AURKB, NPY, PGRMC2, CAMK1, CDK11A, MGAT4B, COPE, PLK1, DDX39A, GPER1, ZNF329, RPA3, ZNF544, SCAMP2, WNT7A, MYT1L

Decreased expression (249):
DKK1, BAG3, BMP4, LTF, HSPB8, MYO1C, MGLL, IFI44, ISG15, COTL1, TPM2, HSPA1A, CTTN, IFI27, ANXA3, ALDH1A3, IFIT1, MGP, CRABP1, IFI6, LBH, EGR2, WFDC1, PLN, TARP,
WASHC4, S100A11, PCDH9, HTATIP2, NEFH, SLC67A1, TACSTD2, FOLR1, CSRP1, MSMB, FAIM, ALCAM, PTGDS, CSGALNACT1, ARID4A, MX1, LGALS13, LTBP1, KYNU, EGR3, SELENBP1, RASSF2, LCN2, WWTR1, NEBL,
GALNT6, CNN1, MYH11, SLC30A1, SMAD3, HERC6, P2RX5, RCAN1, ACTG2, CYBB, SELL, MTUS1, TRIM22, SPR, CEACAM5, GPR137B, CCN2, AHNAK2, TPBG, NIBAN1, KDM3A, BTG2, TIMM9, TRAF5, CEACAM6,
SLC4A4, DPYSL3, SYNM, IFI44L, MAF, WLS, TUBB2A, SLC15A2, MGAM, EIF5B, CSRP2, TMC5, SP110, AOC1, RFX5, KRT81, RNASE6, CTSH, S100P, ANXA1, CYP4B1, ARAP2, ISG20, TCN1, AOX1,
TSPYL5, OAS1, CXCL14, ASCL1, PRSS21, ANO1, ADAM19, SYT1, LGALS1, WIF1, CST1, HOXB7, TNS1, CFB, ATP2C2, NAV2, RGS10, FERMT1, PLAAT4, RXYLT1, FXYD3, CYP2B6, SLC22A4, NR4A1, GALNT12,
IFITM1, S100A6, ARID4B, C7, TSPAN8, PCP4, EDN3, SLC7A7, ALDH1A1, SLC12A2, CH25H, FA2H, SLC35A3, RNASET2, SPOCK1, AOPEP, NT5E, NQO1, PTGIS, PLCB4, TGFBI, B4GALT4, LGMN, MT1F, GABARAPL1,
FGFR1, FOXF1, APOD, ZNHIT6, NR2F1, GRN, CEACAM1, DES, MALL, CAPN3, PPP2R5A, MVP, IGF1, PTCH1, H2BC5, PDLIM2, HNMT, PDE4D, CDC20, ACTB, IRF7, PSMD5, NDNF, A2M, GALNT7,
RAD23B, TXNDC9, HBB, CRYAB, MEIS1, DDX60, S100A8, FLNA, UTP14A, GPD1L, PHF11, PAGE4, ALDH3B1, CTSS, CTSB, TTC39A, KLF7, PPM1H, FILIP1L, DTX4, STON1, SRPX2, POLR1D, UCP2, COL4A1,
GPSM2, LIPT1, VAMP8, EGR1, SFTPA2, TRIM14, LGALS3BP, IL1R1, PDZK1IP1, P4HA2, REEP1, ELF1, FKBP10, CYP27B1, PRKCQ, SLC25A46, GNA14, PROM1, SLC22A3, CEMIP, CDC42EP3, SNAPC1, ISLR, BANK1, KCNJ16,
ZMAT3, NFATC3, EIF2S3, CDKN1A, EMILIN1, LAMP3, LY86, IFIT3, TRAPPC2, CMPK1, AMPD3, OAS2, SLIRP, MPO, PMAIP1, ADGRE5, CYRIA, CXCL13, HGD, RIPK2, PRAME, PIP4K2A, TOB2, ZDHHC11
